WWP2
Homo sapiens, CM4AI KOLF21J CRISPRi Gene Perturbation Atlas, Harmonizome

Up-regulated genes (251):
ACADL, ACSM1, ACVRL1, ADAM20, ADAMTS2, ADGRF1, AGTR1, ALKAL1, ALOX5AP, ANKRD53, APOA2, APOBEC4, AQP7, ARHGAP15, ARHGAP36, ARHGDIB, ARMS2, ASB15, ATOH1, ATP6V1C2, AWAT1, BAHCC1, BASP1, BCL9L, BFSP2,
BICD1, C1orf162, C1QTNF1, C22orf31, C2CD4B, C3orf80, CARD8, CBX8, CCDC50, CCDC73, CCDC87, CCL25, CCR4, CD48, CD53, CDH10, CDHR5, CDKAL1, CELF3, CEP104, CFAP299, CFAP74, CHCT1, CHRD, CHRDL2,
CLXN, CMTM5, CNIH4, COA5, COL11A2, CPED1, CPLX2, CREBL2, CRIP1, CRYAA, CSAG3, CTAGE15, CXorf65, CYP26B1, CYP4A11, DAND5, DAW1, DBH, DHRS9, DNMT1, DOCK2, DYNAP, DYNLT4, ECEL1, EDRF1,
EIF2B3, EIF2S3B, ELFN2, ENTPD2, ERVV-1, FAM186A, FAM220A, FBXO40, FBXW11, FOXD1, FRK, GAS2L2, GATA6, GBX1, GCSAM, GDNF, GDPD2, GHRH, GJA4, GLIPR1L2, GLS2, GNG8, GOLGA8T, GPRASP1, GPRC5D,
GSC, GYS2, H4C14, HAPSTR2, HBB, HBM, HCRT, HDC, HELT, HEPACAM, HEY1, HHATL, HTR1B, IFI16, IFNE, IL1A, IL21R, ILF3, INHBE, ITK, KANK1, KCNJ14, KCNK3, KCNK9, KLHL1,
KLHL10, KRT8, LAMB4, LAMP3, LHX2, LMNTD1, LOC124902436, LPO, LRCH2, LRRC14B, LRRIQ3, LTB, MAGEB1, MAGEB17, MAGED4, MCCD1, MCIDAS, MEIOSIN, MLIP, MPND, MPV17, MR1, MS4A2, MS4A3, MTCL2,
MUSK, MYBPC2, MYL2, NEUROG2, NLRP14, NLRP5, NPIPB15, NPTN, NPY1R, NSFL1C, NT5DC2, ODF1, OR14A2, OR2A14, OR5A2, ORM2, OTOP2, P2RX1, PARP3, PCBP1, PCDHGA4, PDE7B, PDK4, PELI3, PGF,
PHF7, PLXNA2, PNMA5, POTEI, PPP1R3E, PPP2R5E, PRRT1B, PTGDR2, PTPRB, PVR, PXK, RAB6D, RASSF10, REP15, RNF224, ROPN1L, RPL19, RPL30, SBK2, SCARA5, SCN2B, SERPINA11, SH2D1A, SH3TC1, SHISA8,
SIM2, SLC10A6, SLC22A11, SLC25A41, SLC26A7, SLC28A3, SLC2A2, SLC36A3, SMIM17, SMIM24, SMIM34, SNAPC5, SPATA46, SPDYE15, STARD6, STING1, STRIT1, SUN3, SYNE3, SYT15, TAL2, TAP1, TAS2R19, TCP11, TEX48,
TLN1, TMEFF2, TMEM106C, TMEM139, TMEM147, TMEM212, TMEM235, TMEM52B, TMPPE, TPPP, TRIM15, TSGA13, TSHZ1, TSPAN16, TSPAN32, TSR2, TTLL13, UTS2R, VN1R1, VPREB3, WDR97, ZC2HC1B, ZGLP1, ZNF235, ZNF578,
ZNF608
